# Efatutazone

Organism: Homo sapiens
Source: Enrichr library LINCS L1000 Chem Pert Consensus Sigs
Set type: genes differentially expressed after treatment with a drug or compound
Resource: https://maayanlab.cloud/sigcom-lincs/#/Download

Up-regulated or higher (248):
TM4SF4, GLS, GSPT2, SLC7A1, PNO1, PTGER3, PGBD5, KRT23, PTPN3, CYP1B1, CD74, CYP26B1, DDX10, DSCC1, ALB, TIMM9, CALML5, TMEM33, AIMP2, INTS13, CD69, S100A4, VPREB3, MYLK, SRSF7,
IPO13, KRT14, LYZ, ACAA2, SDC1, NDUFAF4, AKR1C2, DUSP5, CSRP1, TFRC, CYCS, SPRR2B, HNRNPAB, SPRR1B, SQLE, THBS1, NOP56, SCUBE2, SLCO4A1, NOLC1, NOP16, NAT1, PCNA, KRT13, COL6A2,
PTX3, CRCT1, UCHL3, RAN, DHRS2, ELOVL6, HLA-DRA, TIMM17A, MYC, WT1, COL6A3, TXNDC9, IL1RN, ROBO1, TIMM10, ENPP1, AREG, OAT, PAM16, IARS2, SPRR1A, FXYD6, UPP1, CXCL1, LAPTM4B,
GTF2A2, DNAJA3, C7, UMPS, ATG3, PAK1IP1, SUCLA2, PTRH2, HBEGF, CNOT7, CD52, SLC38A1, HBD, SLC16A1, NXT1, FCER1A, DDX21, C1QBP, BOP1, SQSTM1, CA2, ASPA, KLK6, ASS1, CXCL6,
TUBB2A, AKR1B10, ADGRG2, SPRR3, SLC25A32, ZSCAN18, TNFAIP6, RCAN1, KRT6A, CDC20, SUPV3L1, ADGRL2, CRABP2, ENOPH1, KAZN, ANPEP, MAK16, GCH1, CMAS, SNRPA1, LY6D, CTPS1, CXCL12, TRIM29, IL1B,
CCL20, L1CAM, LRRC15, SRPRB, FGFBP1, MRPL46, IFNGR1, GRPEL1, ABCE1, S100A9, TWNK, SRC, CXCL3, TMEM38B, CIAO3, PLAT, WTAP, SAR1B, BTG3, POLE2, IDI1, FABP5, UBE2V2, NFKBIE, MREG,
BHLHE41, MRPL13, RAP1B, ICAM2, CXCL8, RPL26L1, HBB, EIF4E, BCAT1, ELOVL1, MFAP5, CXCL2, CXCL5, CA12, ELOC, DPM1, IGLL1, CXCL14, NFKB2, TUBG1, GOLT1B, AADAC, PPIF, ANK2, CD38,
VCAM1, TUBB2B, GNA15, MRTO4, BCL2A1, PLIN2, PDCD10, AK4, EREG, IMP4, NPY1R, CD44, ZNF706, DUSP2, CD36, SDHD, PKP1, HSPA9, CDH19, PEX3, DDX39A, S100A7, MYBL2, EIF5B, TNFAIP8,
SLC7A5, CD320, IVL, DSG3, UCK2, SLC25A46, NUDT11, BEX1, MAFB, CALML3, MRPL3, POLR3G, SLC39A14, EIF2S1, PI3, KRT16, FUT1, PRPF4, ALG5, ITPR3, CLIC3, COL6A1, PPBP, SERPINB2, TEX30,
JMJD6, NAA50, MME, AEBP1, CRYAB, DAXX, BYSL, IL1R1, G0S2, PRKAR2B, RBP1, TIMP3, PNP, ACAT2, S100A8, EEF1E1, MRPL15, PHLDA1, PUM3, RAB5IF, SRM, DNASE1L3, PTS

Down-regulated or lower (249):
ABCG1 ACTG2 ADRB2 AGR2 AKAP7 AKR7A2 ALDH1A2 ALDH2 ALDH3A2 ALDH3B1 ALDH6A1 ALOX5AP AMACR ANXA6 APLP2 ARID5B ATP5MC2 ATP8A1 ATP9A ATXN1 BAD BAG3 BAZ2B BBOF1 BBS1
BIK C1RL C4BPA CACNB2 CAPNS1 CCN2 CD55 CD99 CDIPT CDK14 CDK19 CEACAM5 CEACAM6 CEP70 CHMP2A CHST1 CKB CLSTN1 COBL COL15A1 COL4A2 COMT COPA CPS1 CREB3L1
CRYM CSGALNACT1 CST3 CTSH CUL4B CX3CR1 DACH1 DEPP1 DGLUCY DHTKD1 DKK3 DNAJB2 DRC9 DUSP4 DUSP6 EFNA1 EGFL6 ELF3 EPCAM EPHB2 ERBB2 ERBB4 ETHE1 F3 FAM13A
FAXDC2 FGF13 FOLR1 FOSB FOXO4 FRAT2 FRY FTO FXYD3 FZD2 GADD45B GALC GALNT12 GALNT7 GAS6 GDF15 GNG11 GOLGA8H GPX1 GRIA2 GSN GSTP1 HLA-B HLA-DQA1 HMG20B
HS3ST1 HSPB1 ID1 ID2 ID3 IGFBP2 IL6R IPCEF1 IRS2 ISG15 ITM2A JMJD1C KBTBD11 KCTD12 KDM3A KRT18 LAMA4 LASP1 LGALS1 LILRA2 LIMCH1 LRBA LRP5 LSM5 LTA4H
LY75 MACF1 MAF MAGEA6 MAN1C1 MAN2B1 MAOA MAP2K6 MAP3K5 MAP7 MARF1 MBOAT7 MECOM MED13L MEF2C MGST3 MICB MID1 MKNK2 MLPH MMP1 MS4A6A MSRB2 MSX1 MYLIP
MYO6 MYOF NDRG1 NEBL NIPSNAP1 NIPSNAP2 NOP53 NOTCH2NLA NPC2 NR2F2 NUPR1 OAS1 OLFM4 ORAI3 OSR2 P2RY14 P4HTM PCBP2 PCGF2 PELI2 PER2 PGAP3 PHYH PKIG PLA2G2A
PLCB1 PLEKHB1 PMP22 PPARG PPP3CA PRAME PRKACB PRSS21 PRSS23 R3HDM2 RABGAP1L RASGRP1 RGS2 RHOB RNF167 ROGDI RPS6KA2 RTN3 S100A11 SCGB1A1 SERF2 SERPINB6 SFRP4 SFTPA2 SFTPC
SFTPD SFXN3 SH3BGRL SH3YL1 SHC1 SIDT2 SLC44A4 SORBS2 SORD SOX4 SPATA20 SPATS2L SPINK4 SPINT2 SPP1 ST13 ST6GALNAC2 STC1 SVIL SYT17 TACSTD2 TARBP1 TCF12 TENT5A TFF1
TFF3 TGFBI TGFBR3 TGM2 TMEM255A TMPRSS2 TNFSF10 TNFSF13 TOB2 TPP1 TPPP3 TRIP6 TRPM4 TSPAN1 TSPAN8 TUBA1A TXNIP UFC1 USP7 WDTC1 WFDC2 ZBTB38 ZKSCAN1 ZNF652
